Gene list: CRCGN017_MCF10A.WT.HP_24H:P08
Species: Homo sapiens
Database: Harmonizome dataset Carcinogenome Chemical Perturbation Carcinogenicity Signatures
Description: procarbazine 32.95 um perturbation at 24 h in MCF10A.WT.HP (Carcinogenome)
Set type: small molecule perturbation
Association: gene-small molecule perturbation associations by differential expression of gene following small molecule perturbation
Measurement: gene expression by L1000 assay

Increased expression (1000):
MAMLD1, C2CD2, COL11A1, WIF1, GARRE1, COMP, UBQLN2, ARID4B, RFPL2, RFPL3, SPAG4, PPARG, PTGS2, DGKI, RHOBTB1, GHR, RASL11B, SLC35A1, PCDHGA8, ZNF197, GSTM2, SSBP2, FCHO1, HSD17B11, PRKX,
FUT1, RLN2, NGRN, LMCD1, MAP9, TIMP2, RRH, RAB36, TSHR, VTCN1, KCNAB1, ADGRF5, SLC6A5, RYR2, THRB, PKDREJ, PDE9A, CCP110, MYL9, MAPK10, TPO, OPN1MW3, AGO1, BRS3, AGL,
DHRS2, PTGIR, DACT1, PDE6B, SYNGR4, NIPSNAP3B, NANOS3, PODNL1, NFKBIE, TAF5L, ZNF573, BMP4, COL5A2, OPRK1, CRELD2, CCDC87, RTN2, APOH, MROH7, ZNF235, GABRG3, ELF2, PECR, CD300C, SLC24A4,
ZNF350, TNFRSF11B, RGSL1, ADAM9, KLHL3, TAS2R4, AGR2, UPK1A, ZNF154, GPR6, NUAK1, TCP10L, IGFBP3, KRABD4, ZNF85, EFR3B, HTR1B, RECK, MYBL1, TDRD12, PIBF1, ZNF562, EMCN, KRTAP5-3, CHST4,
ZNF124, COL15A1, RHAG, ABHD18, AOC2, CA5B, DNAJB14, TRAPPC11, RCBTB2, NMBR, ZNF506, CHRM4, GSTCD, MMP2, PDE5A, SMIM41, DPP4, MMRN2, COL8A2, PLSCR2, ANXA9, NAP1L2, RIT2, TBC1D30, GALR3,
GPR50, STS, SLCO3A1, DUSP11, SYN1, ZNF529, GLI2, MTM1, ADAMTS6, ANKRD37, CPED1, SULF1, ZSCAN18, TRPV5, SLC9A2, TAS2R3, CRB1, UGDH, IL6, GOLGA6B, TRIM46, WRNIP1, GSDMB, ZNF8, KERA,
OR3A1, PLA2G7, ZNF280B, ANO2, COLQ, NDST3, GRM6, H2BC21, SLITRK2, PDE10A, COLEC10, EDN1, ADGRL4, ZNF217, PRSS23, ACTL8, AKT3, RBPJL, RALA, GPR183, SCN2A, ZNF667, TRHR, ZNF223, NEUROD2,
ZNF136, LRIG2, LEP, APBA2, XIAP, PARM1, CCR9, ACVRL1, ZIC4, PCDHGA10, OR3A3, SLC6A12, JCAD, BRWD1, UPK3A, ZNF701, FBXO41, KCND1, C5, HYOU1, GUCY1A2, VGLL1, GNAT2, GDPD3, GIMAP6,
CCDC177, ZNF135, TG, GRM5, MMP23B, ZNF257, ZBTB3, WNT2, CA7, HBZ, GRIN2B, EPHA3, CNKSR2, TCEANC2, ZNF500, GPR63, CIAO3, RLN1, UNC13A, CIDEA, SPAM1, DCAF4, ARID5B, RGS16, DRD1,
SCNN1D, APOBR, WASHC5, ZNF280D, H2AJ, NID2, IL1R1, PACC1, DTX4, PCDHB8, NOX4, ZNF362, MMP27, ENTREP1, RHCE, OBP2B, EGF, GCNT2, ZFR2, NCDN, COL9A1, SEMA3E, ABI3BP, AIRIM, HIF1A,
GABRG2, KCNJ14, EMX1, ANKRD34C, TRIM13, ACSM3, CEP192, ZPBP, DEPTOR, CA4, SLC1A6, SLC8A1, VPS41, ZNF343, NUP153, CNPY3-GNMT, STEEP1, DLX5, MEGF6, ADAMTS9, ERMAP, THSD4, RNF170, DNM3, IL25,
ZNF518A, TAS2R8, ZNF180, SCN3A, PPEF1, RFX3, ALPK1, ACAA1, XRCC2, SORCS3, OR10J1, FGF22, USP27X, SETD6, B3GALT5, BMP8A, GPR132, MINPP1, ADGRL2, MYOZ3, FBXO3, EFHC1, OPCML, UCP1, GRIN2A,
ARHGEF15, NHLH1, SLC2A10, SLC26A4, BTBD8, HTR2C, RHBDF1, MSANTD2, KCNA1, PDYN, DGKB, ZBTB44, TNMD, FRMD4A, KCNJ8, LRTM1, ADIRF, RAPGEF5, SLC34A2, KIAA0408, ITFG1, ZNF34, RIMS1, TRIM52, ALG13,
MXRA5, OR2S2, TRIM10, BTN1A1, KATNIP, LMO7, TDRKH, CNKSR3, KCNIP2, PLAAT2, KLK2, AJAP1, CFAP69, EFR3A, ITGA8, P2RY6, SLC66A3, PARP11, ZFP2, GUCY1B1, MAP3K8, OPN1SW, DMXL2, KCNJ4, TTC9,
ZP2, DCAF1, COL14A1, RXRG, SYNPO2, IFNA16, METTL4, CFAP46, ZMAT4, SOD3, PDE8B, KRT23, HDAC9, APOB, TFDP2, CDC42BPA, GPATCH2L, GOLGA8N, KIF1A, PRMT8, MSR1, MATN3, C5AR2, KLF1, JRKL,
CHN1, CACNB4, HIGD1B, AP3B2, GPRASP1, NDUFAF5, FGF16, PRDM5, SUSD4, KCNK2, MMAB, KLF11, PCDH17, NECAB2, CAMKV, CTAGE1, SLC12A5, PAFAH2, MAN2C1, FZD4, RAPGEF3, OLFML1, SLC25A14, CPQ, PKIA,
VPS54, ARL15, CEP41, TULP2, ZIM3, ISYNA1, MAGEC3, SSX3, NT5C2, CCL2, OVOL3, PRR14L, VNN2, ZNF273, NAA40, ZNF623, TRAT1, CRYGA, PHAF1, MSTN, CNGA1, SEC24B, HOXD1, MAPKAPK5, SCN4A,
PPP1R9A, LRRC32, GPR21, ARHGEF9, RASA4B, ZNF75D, KIF26B, DAPP1, ZNF345, PRH1-TAS2R14, COL1A2, SPMAP2, GUCY2F, ZBED4, SPIN2A, PDE12, ASIC3, COQ8B, FRMD1, SOX5, TLR5, PMFBP1, IFNW1, GP5, AIPL1,
IKBKE, RPE65, TAF2, IKZF2, HS3ST3B1, CYRIA, CAMK1G, PTPRB, CALCR, KCNJ16, GABBR2, EXOC6B, ZNF492, ANKH, LONRF3, THBS3, ADAM30, MS4A5, GATA1, THNSL1, SAMSN1, ABCA1, TFDP3, ERLIN2, OR7A17,
ZNF550, PLA2G2E, ASGR2, PCDHGA1, PEX11A, ZNF514, KIF13A, CHRND, CRABP1, GMPR, SYNDIG1, RNF146, CDADC1, TSPAN2, CRIM1, KCNMB3, TIMM50, RAB11FIP2, ELMO1, MTSS2, APBB2, VEGFD, CCNJ, TAS2R7, YPEL1,
LPAR6, GABRA4, RNF13, ZC2HC1A, PNLIPRP1, SERPINA6, PRDM9, LIFR, OCM2, SPTLC3, EFHD1, TRIM45, SMURF2, PRKCE, OMD, FLCN, ZNF682, TAS2R1, SH3TC2, KMT2D, IFT57, SYN3, SLC25A13, NPHP1, NOTCH4,
KRTAP2-3, TAS2R13, MYO3A, HCN4, NKAPD1, ACSL6, BEAN1, CLIC3, KANSL1L, SLC17A2, GNG13, RHD, ADAMTSL4, QPCTL, FSHR, AGAP4, PRLR, KISS1, IGSF1, PIKFYVE, WDR19, NME5, SLC4A5, ADCYAP1R1, TERT,
SLC6A16, INHBC, UPK3B, STAU2, FGF3, P2RY4, SIGLEC6, CYTIP, ZNF132, KCND2, VAX2, INA, FSCN3, EMC10, CYSLTR2, DAGLA, SYN2, CCT6B, LGALS13, GATA3, DPYD, SNAP91, ABCD2, TAAR2, PTPRN,
CETN1, CDC50B, CNNM4, LATS1, DNAI4, CCDC30, FN3K, ZNF287, HELLS, CCR8, G6PC2, ACVR1, PTGIS, ENTREP2, PAX8, SPTA1, CCDC40, TMEM143, ZNF12, SCAI, PUDP, TRPC3, ZNF222, BTNL2, KRT33B,
ARL4C, DOP1B, LOC122526780, BSN, HGSNAT, NMT2, MCTP2, GRK4, JHY, GRIK4, GABRD, PCDHB1, NEB, RAB21, FAM204A, CATSPERG, MGAM2, LYZL6, PPP1R17, MAP3K7CL, EPB41, CRYZL1, OR2C1, CNTRL, NEU3,
OR11A1, PI15, GJA5, INPP4A, TEX12, KLHL29, GRM7, TENT4A, NFE2L3, HIRA, ADCY10, GRK3, OR1E1, SLC17A1, THBS2, MC5R, CPA2, PCDH11X, LDOC1, GABRQ, ZNF606, TM6SF1, TMEM127, NME6, PAX1,
RPGRIP1, FILIP1L, KCNMB4, SNX13, SPANXB1, BUB1B, KIR2DL4, PHC3, KCNA5, ZNF471, CLDN16, KCNA3, GABRB2, CRYBG3, FSTL4, TEP1, PCDHA9, ICAM5, RPS6KA6, ZNF639, KAT2B, DCAF13, CD244, CDH9, IDE,
ADAM21, EPHB1, ZKSCAN7, PSMA2, OR5I1, NPVF, ASGR1, B3GALT2, GYPE, CD36, MBTD1, AK5, ZNF415, ARHGAP15, ZNF549, SLC2A4, NFASC, GK2, MTNR1A, GYPB, REXO5, CHRNA1, GHSR, ETV3, DOP1A,
OR2B2, TMEM212, KCNQ2, RB1CC1, TRIM33, PRND, PTPRC, SARM1, PTPRR, PCLO, CHRM5, MYH7B, CCDC102B, OR1G1, GGTLC1, DOK5, PNMA8A, EMILIN2, CRELD1, ZBTB7C, STK17B, CILP, OR2B6, SCG3, ZIM2,
USP20, USP29, SOX3, NFATC4, EBLN2, PDE1B, KRT12, HERC2, SLC16A5, NXF3, ZNF331, CCDC121, PEX13, FOXE3, SLC7A4, MC3R, RAB40A, SCN11A, PLAAT1, FRMPD4, TRIM24, DUSP21, SCAMP5, CYP2E1, RSPH6A,
PLPPR1, CA10, CHRM2, BEX4, IQSEC1, IFNA6, CP, CTXND1, ZNF548, HPCA, IMPG1, RPA4, ZNF239, CPLANE1, SLC35E2B, EGFL6, CHIT1, CEP15, NR6A1, SPATA17, FAABTP, TAL1, CELA3A, IL22, PREX2,
LINC02854, MGAT4C, PIK3CA, FAM90A1, DIAPH3, VENTX, FAM174B, RAPGEFL1, ZNF532, DISC1, CLDN8, KRT32, ABCC9, ZNF268, ANGPTL2, ASIC2, PCDHGB5, ARMCX2, PGK2, RCVRN, OMP, PRSS16, GTF2IRD2B, FRY, MPPED2,
SLC20A2, NPAP1, GABRA1, SUPV3L1, ZNF613, H2BC3, DIPK2B, MLLT3, CIDEC, CD101, FANCF, JPH3, AVPR1A, GRIA3, PITPNM3, DYNC1I1, MAB21L4, RAP1GAP, GPR19, PTPRD, PIGZ, TBC1D12, ATG10, C2CD3, PILRA,
XPNPEP3, ICAM2, PAK1IP1, OR2J3, SLC4A3, LRCH1, KIF17, OR1A2, TNS3, RNF17, CEP162, RBP4, TRIM11, ADAMTS2, AMELY, PBX3, CACNB1, OR10H3, TAF5, ZNF112, THPO, OR12D3, ZNF571, TMEM8B, GAD2,
ATF7IP2, GTPBP10, ANKS1B, GFRA4, S100A5, CTSO, ITGA4, AGK, GEMIN7, SEPTIN4, BTG4, ZSCAN16, SEMA3D, ZNF211, RNF128, SHCBP1L, KALRN, ZNF585B, TTC33, COL4A4, SATB1, POSTN, PRKG1, LOC100996750, SLC4A8,
PMAIP1, MMP25, KRTAP9-9, IL13RA1, PARD6B, MAGIX, LRRC15, SERPINI2, KRT38, PTPN14, DNMT1, CNTNAP3B, SCN1A, IFT140, SH3GL2, SCAF4, GTPBP2, ZNF221, ZNF175, MAGI2, ZNF3, S1PR1, GABRR1, GGPS1, SLC14A1,
ARG2, LYRM9, SCN9A, ABCC8, ALMS1, PBOV1, SEMA7A, SLC22A13, ZNF589, EDA, NALF2, B3GALT1, MARCHF1, CYSLTR1, IRAG2, ZKSCAN8, LHX3, YOD1, NEUROD1, FBN1, FEZF2, BMP2K, ETV6, CASQ1, CYP26A1,
SCN8A, GNRH1, CNTN5, FGD2, CENPC, PAPOLG, KCNH1, GUCY1A1, CCDC186, SMNDC1, PRDM10, CPLX3, ZNF780B, PAX4, DDX60, RGS17, STYK1, ADAMTS13, ZNF93, GRID1, CBR4, TIGD6, AANAT, CRYBB1, MN1,
ARMCX5-GPRASP2, NOVA2, CERK, ANKRD1, KRT37, SCN3B, COL19A1, ST8SIA3, ZNF493, CRYBA4, TVP23B, OR51E2, CD300A, PANX1, ITGA1, GP6, KLRG1, SEC14L5, TAF11, PLA2R1, EPHA7, HBE1, ANKMY1, CDY1, SIK2,
RAB43, RBM41, DOCK3, CELA3B, KCNJ9, TLR1, COL4A3, TMEM151B, ITIH1, PDE1C, MCM3AP, RFPL1, FMR1, CHRNA3, TTC22, CMKLR1, GRM2, TDRD1, ZNF225, ZNF442, RTL8A, TBL1Y, HTR1A, NMRK1, FAM135A

Decreased expression (549):
PFN1, RNF167, CD81, AMDHD2, PLOD3, AKT1, LOC112694756, ARFIP2, UQCR10, ABCF3, MRPL12, DDIT4, OXA1L, SEC61A1, HSD17B10, CSK, PUF60, PLK1, ETFB, MRPS16, FABP5, TUBA4A, KRT14, POLR2I, CCT5,
RPS6KA1, GFUS, MSN, STUB1, MRPS2, NT5DC2, ANXA2, CDC20, MZT2B, PAFAH1B3, HSPD1, MT2A, FPGS, CTDNEP1, SDHB, PSMD2, UBE3C, HRAS, CDK4, HSPB1, MRPL23, PLCB3, USF2, ATP5F1B, TWF2,
UBE2S, DYNC1H1, TRIM28, PCBD1, ILK, PGAM4, CDC25B, VAT1, RBM42, ARL6IP4, TKT, CARM1, LAGE3, PTDSS2, INTS3, TEX10, VPS4A, NHP2, MVP, GNAI2, UQCRC1, MZT2A, C1QBP, PPP2R1A, MTA1,
UBE2M, CDCA4, ATP5F1D, PNKP, NME2, ATP5F1A, CARMIL1, MLEC, SORBS3, MICALL1, FAM174C, AFG3L2, PRMT5, GADD45GIP1, DDB2, NAP1L4, VKORC1, CCT7, PRMT1, AP2S1, TLCD3A, STXBP2, TOMM40, WDR1, TUFM,
RALB, DUS1L, GPS1, CDPF1, UFM1, CCT3, EVL, TUBB4B, SCAMP2, POTEF, GSTP1, SMTN, IER3, GALE, NUDC, NIPSNAP1, TNIP1, SNX11, HNRNPAB, GIPC1, RNF220, PYCR1, ACOD1, AXIN1, ATP6V0B,
ZNF205, EMC6, FXR2, RPL36, SDHAF1, CTR9, ELAVL1, CDK2, HNRNPF, RPL8, TGFBR2, SIAH2, PEBP1, ECI2, MOGAT1, SLC25A11, ADGRE5, CD320, SNRPC, ENO1, GNB2, OAZ1, AATF, ZYX, SH3D19,
SPAG7, TBCB, SLC6A15, TIMM13, SRSF9, AP2M1, EZH2, UBE2NL, PYGL, CLTB, PPP6R1, MGAT4B, TMED1, CAPNS1, NDUFV1, B4GALT2, PSMB6, EDF1, FURIN, KIF2C, CNN2, NPLOC4, ACTG1, TRIP6, RRAGA,
PROCR, HSPBP1, RHOA, CCNI, B4GAT1, PES1, HELZ, LRP10, ARMC6, MAPK3, RUVBL2, CCT4, SOX15, FLNA, RUVBL1, DEF6, RPLP0, SNX17, UQCRFS1, CHMP1A, GYS1, SEMA4D, EIF4G1, IFITM3, DOHH,
COX8A, CD151, SAE1, PPP1CA, ERCC2, EIF4A3, NDUFS8, PPP1R14B, ACOT7, PARP1, RIC8A, PRB2, CD99, ATP13A1, ECSIT, UCKL1, ACTN1, NAA10, ESRRA, MALT1, TECR, PPP2R2A, CLPP, JPT1, ERP29,
SRMS, NOLC1, RBM10, CDK2AP2, PTBP1, TMEM160, UBC, KLC1, MECR, U2AF2, LRIG1, CLPB, EFNA3, ESD, RPS15A, MAP4, SCARB1, SSNA1, ODAM, HSPA8, XPO6, CABIN1, TBCA, ABITRAM, TLE1,
FSTL3, CIRBP, STAP2, CLDN15, RPS6KB2, NSA2, PHKA1, CASZ1, PRRC2A, EPHB4, EPN1, GRINA, EMD, STX10, IST1, UNC93B1, PPM1G, HMG20B, GMPPA, RAN, ANP32B, COX6B1, DYNLL1, MYDGF, IFRD2,
SNF8, CS, PDCD5, SLC25A3, F8A2, GMPPB, ITPRID2, RPS2, BORCS6, LASP1, HADHA, PHB1, ENDOG, SMG5, TDRD7, EIF4H, CLUH, SF3B2, ATP5MC1, CASC3, POLR2L, COQ2, BAD, APEX1, PARP4,
CBR3, YBX1, CTTN, CIC, EMC8, ALDOC, ANO10, TARS1, ALG3, TUBB2A, GLRX5, PTOV1, MRPL24, AAAS, RPLP1, ARHGEF1, TFDP1, ANAPC5, DNPH1, BACE2, YIF1A, ARF5, PTGES2, GRB14, CERS6,
RBM14-RBM4, TPM4, GABARAP, TOMM22, SMARCD2, RPS9, RPL23A, BIRC5, COPB1, NSMF, EIF4EBP1, RPL18A, PMPCA, RPL41, TNFRSF12A, CAP1, CH25H, MSRB1, MT1X, SETD3, HACD1, CTPS1, NECAB3, RHOG, SIGIRR,
DEAF1, KIF5B, POP5, BLMH, PABPC1, TCTN2, PACS2, RPL30, TM9SF3, MYBBP1A, ATP6V0C, SNX24, DVL1, ACOT9, SLC7A5, RPS10, ISOC1, PA2G4, PSMG1, PXMP2, CBR1, RPL27A, RPS18, EEF1A1, HSPE1,
DCTD, PRKAG1, PARP2, TSPAN14, TRPC4AP, TIMM44, JTB, DDTL, RPL36AL, AURKA, RTRAF, MID1IP1, AK4, CKAP5, IMPDH2, PITPNB, RPL13A, FOSL1, PITRM1, PMF1-BGLAP, FAM50A, TBC1D10B, PFKP, ARL10, HGS,
PLIN3, PCBP1, CAPZB, CHMP7, RPL35, DIABLO, RPS23, PARN, CLASRP, ZNF282, CHL1, CHEK2, PPIE, SUN2, AHSA1, NDUFS7, DUX4, ELP5, ATF4, MAZ, GIT1, INPPL1, RCE1, ALDH9A1, KDELR1,
SEMA3B, MSX1, WASHC4, POLR3D, EIF4B, CAPRIN1, RPS19, COG4, DAZAP1, NDUFB1, UBB, ZDHHC24, TMED3, SREBF1, DIAPH1, TSC22D4, HNRNPUL1, SYMPK, DCXR, CORO1C, CASP7, LIMA1, COX5A, TTC1, GAPDH,
CENPA, ORMDL2, GNAS, NELFCD, PSMB8, GMDS, EIF2B5, LGALS7B, TFB1M, IFITM2, RPS13, COX10, ZNF428, MAP2K2, RPL32, TP53, WRAP53, CUEDC2, P4HB, POLR2E, DDX54, R3HCC1, PSMB1, ATP6V0E1, DCPS,
EIF6, SERBP1, SAC3D1, TBP, PCBP4, PCDHB16, MNMIP1, HNRNPK, EXOSC4, SNRPF, IRAK1, MAP1S, MAPKAP1, MRPS7, CALR, LSM4, DAG1, ACTN4, SH3BP1, BBC3, LDHA, NT5C, RPS17, VAPA, TPD52L2,
LAMTOR2, FKBP5, TMED10, B4GALT4, ZDHHC7, TXNDC5, SRPRB, KDSR, ATP13A2, ENTPD6, MKNK2, ACOX3, GET3, JADE2, BRMS1L, IARS1, SUPT16H, RPL39, NELFB, NPC2, SERPINB6, RPS15, PNPLA6, NOC4L, FKBP14,
RPS3A, SZRD1, PPIA, TMOD3, PRKCD, PSMD13, NDUFB11, MPDU1, BLCAP, LGALS3BP, URM1, SRSF2, PRPF8, TPX2, MTHFD2, RPS6KA4, BOP1, TMEM106C, IGFBP2, THRAP3, NDUFA3, THAP11, KBTBD11, WDR82
